Set: Sulpiride-1000 mg/kg in CMC-Rat-Heart-5d
Species: Rattus norvegicus
Database: Enrichr library DrugMatrix
Set type: genes differentially expressed in rat or human cells and tissues after a compound
Resource: https://ntp.niehs.nih.gov/drugmatrix/

Up-regulated or higher (292):
Abcf1, Abhd2, Abra, Acadm, Acsl4, Acta2, Actn2, Adamts1, Akr1b1, Alas1, Alox15, Alpk3, Anxa1, Anxa2, Anxa5, Ap2m1, Apoe, Aqp7, Araf, Arf5, Arhgap44, Arl1, Arl5a, Arl8a, Atf3,
Atp1b1, Atp1b3, Atp5f1d, Atp5mc2, Bag2, Bag3, Baiap2, Bcr, Bgn, Bhlhe41, Bsg, Bst1, C1h11orf58, C1qb, C1qc, Calm2, Canx, Capg, Card19, Casq2, Cavin3, Ccdc80, Ccl2, Ccn2, Ccn3,
Ccng1, Cd14, Cd44, Cd63, Cdv3l1, Cebpd, Cfl1, Ckm, Clic4, Clic5, Clu, Cnn1, Col1a1, Col4a5, Col5a3, Col6a1, Cox6a2, Cox8b, Crem, Cryab, Csrp3, Ctsd, Cx3cl1, Dcn, Degs1,
Dennd5a, Dexi, Dhrs7c, Diaph1, Dot1l, Dynll1, Eci3, Eif2s1, Eif3g, Eif4a1, Eif4ebp1, Eif5, Eln, Enc1, Entrep1, Ephx2, Eps8, Etf1, Fam111a, Fbl, Fermt2, Fez2, Fgf1, Fgf9, Fgl2,
Fh, Fhl1, Fkbp1a, Fkbp5, Flna, Furin, Gadd45a, Gbe1, Gclm, Gda, Gfpt2, Git1, Gnb1, Got2, Gpx3, Gspt1, Gsta2, Habp4, Hadh, Hipk1, Hmox1, Hnrnpa1, Hprt1, Hspa8, Hspb6,
Hspb7, Hspb8, Htra1, Id3, Idh3g, Ifngr1, Ift43, Ilk, Itga7, Itgb1, Itgb1bp2, Jade1, Jun, Kank1, Kcna2, Khk, Klhl41, Lamp1, Ldhal1, Lgals3, Lmcd1, Lrp1, Lrrfip2, Lsp1, Lyve1,
Lyz2, Mag, Map2k1, Map2k5, Mfap5, Mfge8, Mgat1, Mgp, Mpp1, Mustn1, Mybpc3, Myh11, Myh9, Myl3, Myo9b, Mypn, Ndufa5, Nedd4, Nedd8, Nfkb1, Niban2, Nipsnap1, Nisch, Npm1, Npy,
Nsa2, Obscn, Odc1, P2rx5, P4hb, Palm2akap2, Parp14, Pdk2, Pdk4, Pdlim3, Pdlim4, Pdp1, Pecam1, Pecr, Pelo, Pfkm, Phlda1, Pla2g4a, Plac8, Plec, Plekha1, Plk2, Postn, Ppp1cb, Ppp1cc,
Ppp1r18, Ppp2ca, Ppp2r1b, Prdx2, Prph, Prps1, Psmb3, Psmc2, Psmd11, Ptges2, Ptgis, Rack1, Rangrf, Rapgef5, Resf1, RGD1561181, RGD1563521, Rheb, Rhoc, Rnf10, Rpl10a, Rpl12, Rpl32, Rpl39, Rps17,
Rps3a, Rps6, Rpsa, Rraga, RT1-Da, Rtn4, S100a4, S100a9, Sae1, Samm50, Sertad1, Shank3, Slain2, Slc25a3, Slc25a4, Slc2a4, Slc4a3, Sln, Sod2, Sorbs2, Sparc, Spcs3, Spop, Sptbn1, Srm,
Srsf11, Srsf5, Stat3, Stt3b, Tagln, Tagln2, Tcp1, Tgm2, Timm23, Tle5, Tln1, Tmed2, Tmem212, Tnfrsf12a, Tnfsf12, Tns1, Tpm2, Tpm4, Tpt1, Trib1, Trir, Tsc22d1, Tsc22d2, Ttn, Tuba1b,
Tubb4b, Txnip, Tyrobp, Uba2, Ucp1, Ucp2, Ugdh, Urgcp, Use1, Uso1, Vegfb, Vim, Vwf, Wbp2, Xirp1, Ybx1, Zfp36l2

Down-regulated or lower (308):
Esam, Atp5mc3, Prp2, Kdelr1, LOC494529, Kgd4, Pkdcc, Sdhb, Sparcl1, Retsat, Fth1, Wsb2, Ndufb10, Mgat3, Ptpn11, Ndufs7, Dnpep, Abhd18, Ivd, Cipc, Emc2, Tmem256, Ldb3, Hltf, Slc30a9,
Cert1, Hsbp1, Mdh2, Sert1, Mknk1, Ldha, Pln, Hmgn3, Clpx, Echs1, Stard7, Plpp3, Tmem14c, Tsen34, Tefm, Pfdn5, Tomm20, Mrpl11, Doc2g, Larp4b, Tmem126a, Ndufs6, Acyp1, Hrg, Spink8,
Tprg1l, Ctsf, Ltap1, Popdc2, Acadl, LOC690109, Fhl2, Guk1, Dock9, Fitm1, Hopx, Btf3, Acot13, Mpc1, Mtmr2, Mrps7, Vps51, Napa, Hspa5, Csrp1, Gpc1, Lrrc4b, Miga2, Actr10, Urod,
Ptgr2, Hacd2, Mrps18b, Apoo, Myadm, Depp1, Clybl, Mrps30, Rere, Irx4, Mrpl28, Mrpl45, Ltbp4, Selenop, Dsp, Mims1, Churc1, Cox10, Phldb1, Pacsin2, Rgs5, Gypc, Htra3, Timm8a1, Afg3l2,
Tmem38a, Rnase4, Gpcpd1, Rps8, Mrps23, Dnaaf9, Smpd1, Chpt1, Morc3, Ube2b, Kmt5a, Mrps16, Dhrs11, Cavin2, Dynlt3, Dhdds, Cfap20, Coq10a, Atp2b1, Nlgn2, Ndufs2, Acss2, Ndufv2, Igfbp5, Pnrc1,
Sypl1, Amfr, Atp6v0b, Cbx6, Rev3l, Timm17a, Ndufb5, Mrpl15, Mrpl16, Mrpl30, Plekhf1, C10h5orf15, Lage3, Timm21, Ccni, Bzw2, Qki, Rpl10, Dyrk2, Cops9, Thap3, Sh3bgr, Cox14, Son, Hspe1,
Nnt, Ddi2, Vdac3, Egln1, Esd, Ibsp, Schip1, Pacc1, Penk, Psenen, Adora3, Smad5, Ndufa3, Nptn, Hhatl, Rpl6, Ndufb11, Dmac1, Micos10, Rrad, Mtus1, Rtl8a, Sdhd, Cpt1b, Ankrd10,
Rps10, H1f0, Nr0b2, Bmal1, Lamtor2, Ankmy2, Cep85, Mef2a, Ccnd2, Tigar, Glul, Hmga2, Selenof, Pcmtd2, Maf1, Cxxc5, Ubl3, Timm10, Atp5po, Zfp330, Rbbp6, Cox18, Mcee, Mavs, Psme1,
Crat, Sorbs1, Eef2, Atp5f1c, Uqcrc2, Bckdhb, Mrps35, Swi5, Tspan3, Col4a1, Ncoa1, H2az2, Mrpl41, Fblim1, Ndufb8, Hbs1l, Phb2, Alkbh3, Aldh6a1, Mtx2, Cltc, Zc3h15-ps3, Rbbp7, Pgam1, Nap1l4,
Cycs, Txn1, Popdc1, Trak1, Slc38a2, Lamtor3, Acaa2, Cisd1, Pabir1, Trappc13, Mfn2, Ip6k1, Rps20, Plpp7, LOC685548, Marchf6, Atp5mc1, Rcan2, Cops6, Nrep, Mrps33, Acat1, Slc4a1ap, Immt, Mrps12,
Mrpl42, Inpp5a, Pnrc2, Glod5, Rps19, Tppp3, Vdac2, Btbd1, Cav1, Nme2, Cs, Hibadh, Pyroxd2, Slc6a8, Atp5pb, Tacr1, Atp5f1a, Ca14, Rab3a, Ctnnal1, Slco2b1, Ccdc141, Snrnp27, Cidea, Ap1s2,
Rreb1, Bckdk, Trim35, Mmp15, Tmem41a, Msrb1, Cd74, Vegfa, Rbpms2, Ppp1r3c, Zfand6, Cdc5l, Fos, Tcf4, Lsm5, Sod1, Pgk1, Vps29, G0s2, Mcrip2, Gja1, Cops2, Lmod2, Scn7a, Sub1,
Mylk3, Klf4, Mccc1, Rpl23, Uqcrh, Asic3, Rhot1, Ntmt1
